Organism: Homo sapiens
Source: Harmonizome dataset LINCS L1000 CMAP CRISPR Knockout Consensus Signatures
Set type: gene perturbation
Association: gene-gene associations by differential expression of gene A following perturbation of gene B
Measurement: gene expression by L1000 assay

Increased expression (250):
CDC20, LTF, CHI3L1, NTS, FGFR3, DCXR, HBB, CD40, BANK1, SRC, S100A9, DLGAP5, POLE2, S100A8, BIRC5, CETN2, CCNA2, ITGAE, CDCA4, NEK2, GABRP, SERPINE2, RNF167, FCER1A, KLRB1,
IGFBP2, NQO1, PTPRZ1, GCA, BCL11A, ACP3, CSGALNACT1, MS4A1, SRGN, NMU, TMEM14B, PUF60, POLR2I, KRT15, OLFM4, CD38, CST7, PRF1, DCK, RPA3, VBP1, MAD2L1, SLC25A11, PGD, INSIG1,
IDO1, PRIM1, TXNDC9, AKAP7, SLC6A8, GLOD4, ANPEP, HPF1, MT1G, SPINK5, CA12, LSM2, HADHA, DAD1, ADH5, PCGF2, NUP37, ECI2, GEMIN2, KIF20A, AKR7A2, EAPP, ASF1A, RPS5, C1QBP,
PIMREG, DHCR24, NFATC3, COMMD8, LBR, AMD1, SKIC8, HMMR, HMGB2, PAFAH1B3, SLC2A4RG, ALDH7A1, DIRAS3, LGALS13, CD8A, CD320, HOXB7, PTTG1, CEP15, HLA-DOB, C1orf115, TRMT5, DHCR7, S100A12, ABHD10,
GPI, OGFOD3, CENPX, ENO2, IMPDH2, ADAMDEC1, THYN1, SPC25, OIP5, ELOVL6, LAGE3, CDT1, RLIG1, SLC4A1, BMX, RTN1, NEIL3, PPA2, ASF1B, CCNB2, GPR171, CD96, CHEK2, JCHAIN, IMPA2,
RNASEH2A, KIF15, HOXB2, B3GNT1, FASN, FOXG1, DNASE1L3, BUB1, ITGB3BP, NME4, SFRP1, LIG1, CD48, LRIG1, SLC3A1, CCNF, PIR, COPS4, FBL, CSTA, PSMB3, HAUS4, XCL1, MSMO1, RNASE6,
LMNB1, ALDH1A1, ARL3, TECR, LTA4H, SDC1, GPM6A, RAB13, ELANE, SLC5A6, ALDH2, NSL1, DLEU1, GPM6B, IL18RAP, ASH2L, HBD, ACTR6, KIF4A, GANAB, MS4A3, CXCL12, VDAC3, PPIH, FBXO5,
NT5DC2, ATP6V0E2, GNLY, ANO10, GPD1L, PLBD1, ACAT2, SLC15A2, SNCA, MYBL1, CCR5, STEAP1, SELENBP1, GINS2, GZMA, TPX2, AKR7A3, FRG1, FOXM1, ASPM, GIMAP5, BLVRB, CDK1, TARP, GZMH,
CD2, PBX1, CRYL1, TTK, MCM6, GPR18, NCAPH, MT1F, GZMB, NKG7, SV2A, SLC37A4, ZNF226, AKR1A1, ESPL1, DRC9, KLRD1, PSMB6, MMRN1, IL2RB, ATRAID, ACSM3, CLEC10A, ARNT2, RPRD1A,
CRIP2, TMEM38B, GIMAP4, NUDT21, ESD, HMGCR, RCN2, FLOT2, AHSP, GLB1, CCR7, ALDOC, CEACAM8, USP1, IDH2, AKR1B10, EAF2, FXYD3, KIF18A, DEPDC1, PGAP3, EMC9, CXCL6, DHRS3, CENPF

Decreased expression (249):
IFI6, IFI27, ISG15, MX1, TENT5A, ASPN, MIR22HG, HSPA1A, THBS1, HMOX1, PLK2, SFRP4, RTN2, HSPB8, POSTN, IRF7, IFIT1, TIMP3, FN1, COL15A1, ASS1, PIEZO2, TAGLN, TNFRSF10B, CADM1,
INHBA, NEAT1, IFI44L, GOLGA8A, H2BC5, AHR, THBS4, XAF1, SPATS2L, DYNLL1, RGS5, ZNF91, SPINK1, CD163, BST2, OAS1, GADD45A, PELI1, TRIM22, DUSP5, MFAP5, SIK1, DHRS2, FHL2, KLF6,
CD55, CDKN1A, PARP12, TFPI2, OAS3, NOTCH2NLA, ZMAT3, CD14, LGALS3BP, NRCAM, AREG, MICAL2, COL10A1, RUNX1, NR4A2, CUX1, AMIGO2, NPIPB3, PRSS23, SNAI2, ATF3, COMP, TNNC1, H2BC12, DAPK1,
MVP, MXRA5, RSAD2, EDNRA, CYTH1, CKM, ZKSCAN1, IER5, KLHL41, MYC, INSR, PTK2, JMJD6, OLFML2B, CXCL2, IL6, EMP1, CXCL8, IFI44, HBEGF, PDE4DIP, LIMCH1, TXLNA, CST1, IFIT3,
PLAAT3, CD93, OLFML2A, MEIS1, DNAJB2, TUFT1, FILIP1L, SGK1, TIGAR, WASL, CTSA, SOX4, ACTA2, ENTPD4, COL16A1, CX3CR1, SEMA3C, BIK, FOSB, SLC38A1, MN1, ZNF160, ADCY9, AGAP1, TTN,
CEL, RHOBTB3, JUNB, NUAK1, TNNC2, EGR1, TIPARP, ACTA1, TNNT1, GAS6, DOCK9, FNDC3B, IL6R, DKFZP586I1420, LAMA3, RNF128, DNAJB6, WSB1, COL14A1, IGF2R, EGFL6, LAMB3, ENPP1, THBS2, DUSP4,
PDGFD, BEX4, DMTF1, ZC3HAV1, TNNI2, H2AC6, IRS2, AKAP12, PODXL, FBLN2, GPRC5A, SPRED2, REXO2, BTG2, IRF9, RELB, PLXDC1, PHLDA2, PDGFRL, CRYAB, STAT1, CCN2, MYOF, PEG3, TAP1,
JAK1, RFTN1, GOLGA8H, PLK3, COL11A1, COG7, NCOA3, MB, CHST15, MTUS1, SLC16A6, IGFBP6, CMAHP, RAB11FIP1, EPHA2, F13A1, RAMP1, ADGRF5, MATN2, TRIO, LRPAP1, ARHGAP29, MICAL1, SERPINF1, IRS1,
SLC31A2, PEG10, INPP4B, IGF2BP3, CFB, SUSD6, CCND1, DNAJC2, MYL1, KRT23, AKAP8, GAB2, PMAIP1, MAP7, PKP2, TSPAN8, SPINK2, DUSP1, TNS3, HTR2B, PCDH17, SYT1, PDLIM3, DDA1, LIF,
NPEPL1, YTHDF1, CDV3, KLC1, CARD10, SLC2A6, ADAM10, SPATA20, MLLT11, RBM47, PPP1R15A, KMT5B, MEG3, L1CAM, GLA, AMOTL2, PTP4A3, MCM2, SENP6, SNAP25, PTK2B, SERPINA5, NPC1, STX16

Gene set: MITF
microphthalmia-associated transcription factor. This gene encodes a transcription factor that contains both basic helix-loop-helix and leucine zipper structural features. It regulates the differentiation and development of melanocytes retinal pigment epithelium and is also responsible for pigment cell-specific transcription of the melanogenesis enzyme genes. Heterozygous mutations in the this gene cause auditory-pigmentary syndromes, such as Waardenburg syndrome type 2 and Tietz syndrome. Alternatively spliced transcript variants encoding different isoforms have been identified. [provided by RefSeq, Jul 2008] (NCBI Entrez Gene Database, 4286)
Link: https://ncbi.nlm.nih.gov/gene/4286
